LJP008 HT29 24H-entinostat-3.33
Homo sapiens, Enrichr library LINCS L1000 Chem Pert

Set type: genes differentially expressed after treatment with a drug or compound
Resource: https://clue.io/

Up-regulated or higher (92):
ABCA1, ACTN1, AKAP12, ALDOC, ANXA5, BLVRA, CALD1, CCN1, CD24, CD79B, CDKN1A, CDKN1C, CEBPA, CKAP4, COL5A2, CSRP1, CSTA, CTSB, CTSK, CTSL, DAPK1, ENAH, ENO2, FADS1, FCGBP,
FN1, FOXO3, FOXO4, GAS1, GLRX, H1-0, HSPA2, HSPB1, IER3, KLRK1, KRT17, LAMC2, LGALS1, LGMN, LYZ, MAPT, MLLT11, MMD, MMP9, MSN, MT1HL1, MT1X, MT2A, MXRA7, NDRG1,
NIPSNAP1, OAT, OLFML2A, OSBPL10, PAK3, PALLD, PCMT1, PHYH, PIK3CD, PLAU, PLIN2, PRAME, PRSS23, RAB13, RABAC1, RAP2A, RGS13, RIMS3, RTN2, SCPEP1, SGK1, SORBS3, STAG3, STX1A, STXBP1,
SYNE3, SYT17, TCN1, THBS2, TIMP3, TMSB15A, TNNT1, TSPAN4, TUBA1A, TUBB2A, TUSC3, UCHL1, VAT1, VCAN, VIM, WDTC1, WNT5A

Down-regulated or lower (42):
- ACYP2 (acylphosphatase 2)
- AKAP8 (A-kinase anchoring protein 8)
- ATF5 (activating transcription factor 5)
- BCAT1 (branched chain amino acid transaminase 1)
- CCNB2 (cyclin B2)
- CLU (clusterin)
- CRIM1 (cysteine rich transmembrane BMP regulator 1)
- CXCL11 (C-X-C motif chemokine ligand 11)
- DKC1 (dyskerin pseudouridine synthase 1)
- DPH2 (diphthamide biosynthesis 2)
- DUSP2 (dual specificity phosphatase 2)
- ECPAS (Ecm29 proteasome adaptor and scaffold)
- EIF4A1 (eukaryotic translation initiation factor 4A1)
- FASN (fatty acid synthase)
- FGFR3 (fibroblast growth factor receptor 3)
- FOSL1 (FOS like 1, AP-1 transcription factor subunit)
- FOSL2 (FOS like 2, AP-1 transcription factor subunit)
- GATAD1 (GATA zinc finger domain containing 1)
- GZMB (granzyme B)
- HSPD1 (heat shock protein family D (Hsp60) member 1)
- LYPD1 (LY6/PLAUR domain containing 1)
- MAP3K5 (mitogen-activated protein kinase kinase kinase 5)
- MBNL2 (muscleblind like splicing regulator 2)
- MECOM (MDS1 and EVI1 complex locus)
- MGP (matrix Gla protein)
- MTCL1 (microtubule crosslinking factor 1)
- MYO5C (myosin VC)
- PAK1IP1 (PAK1 interacting protein 1)
- PLAGL1 (PLAG1 like zinc finger 1)
- PPIF (peptidylprolyl isomerase F)
- PXMP2 (peroxisomal membrane protein 2)
- QDPR (quinoid dihydropteridine reductase)
- REPIN1 (replication initiator 1)
- RNF167 (ring finger protein 167)
- ROCK2 (Rho associated coiled-coil containing protein kinase 2)
- RPL10 (ribosomal protein L10)
- RXYLT1 (ribitol xylosyltransferase 1)
- SLC27A2 (solute carrier family 27 member 2)
- SLC5A6 (solute carrier family 5 member 6)
- ST7 (suppression of tumorigenicity 7)
- TLCD3A (TLC domain containing 3A)
- VWF (von Willebrand factor)
